Organism: Homo sapiens
Source: Harmonizome dataset LINCS L1000 CMAP Chemical Perturbation Consensus Signatures
Set type: small molecule perturbation
Association: gene-small molecule associations by differential expression of gene following small molecule perturbation
Measurement: gene expression by L1000 assay

Increased expression (187):
SENP7, RAB28, METRN, GNG10, HIF1A, TMA16, RNF170, TM4SF1, TUSC3, SEC22A, UQCRC2, CTBS, CDK17, BMP5, FAM149B1, KLF3-AS1, CDKN2AIP, ZNF135, FJX1, NOC3L, LGSN, TRMT61B, UBA3, SUCLG2, DUS4L,
STAG2, POLE2, QTRT2, ANAPC10, PEX26, ATF1, MRPL3, CCDC82, MRPL24, CHST2, TRAPPC3, NPR3, RRP15, ELK4, ABCD2, RAD23B, ODR4, ECT2, PSMA2, CD46, MPG, RAB40A, NME7, NUP37, TMEM106B,
COX7C, NIPSNAP2, METTL9, TMEM100, PCNX4, TEAD1, LIMCH1, ADAM9, TBL1XR1, NUP54, PCNP, TMEM165, S100A6, PHLDA1, LSM6, IBTK, TRMT11, GPR20, PRMT3, RTRAF, PDE4D, GLRX2, UBE2K, TACR1, KIF5B,
ASB9, SCRN3, TMEM186, ELF2, NCKAP1, HEATR3, PRPS2, SUB1, PDE10A, ARFIP1, STX6, HNRNPR, ZNF711, ZMYND11, RNF13, MCTS1, NABP1, AGAP1, SRP9, UTP25, MAPKAPK5, POT1, UBE2N, ZNF768, GLIPR1,
MRPL42, COX7A2, PWP1, GTF2H5, AP5M1, TBC1D19, SRCAP, BRIX1, COQ2, GIN1, MAGEA12, SPAG16, ARF6, GOLGA6A, SMAD2, FEZ2, TRDMT1, ACTR3, BMPR1A, MAGEA3, ELK3, WWOX, TMEM134, BLZF1, SLC6A4,
PLA2R1, TFB2M, DUSP6, PTP4A2, STAMBP, C1GALT1C1, TMX1, MAD2L1, GNGT1, MTMR7, MOCOS, IL11, ERI2, ZWINT, TXNRD3, PAK1IP1, SDHD, SYNJ2BP, SLC25A24, PAIP1, DEK, HMGN4, DENR, DMAC2L, XIAP,
PPT1, SLC25A17, SOCS5, DNASE2, RNF146, MCF2, IFNA6, MRPS30, CCNJL, EXOC5, NEMF, GNAT1, KRCC1, TMED7, DNAJC24, TAS2R10, CAPZA2, SYNC, SEMA3A, PIWIL1, CSN2, TRIO, SOX30, RIOX2, STK17A,
HIGD1A, METAP1, RYR3, KLHL20, FBXO22, PPP1R37, HEMK2, ARPC3, THNSL1, ACSM3, DPYD, LAMB1

Decreased expression (258):
MYBL2, ZNF335, GYS1, BAZ1B, CDKN1A, MLEC, ZNF384, DNM1, SMG5, MAP1A, SUPT5H, ENTPD6, WAS, DENND1C, TTC39A, ZNF408, DCTN1, TYW1, ZNF574, LIG1, SLC29A3, UBE2O, ACOT7, PSMC4, PKMYT1,
ATG13, ADRM1, PRTN3, SCNM1, GNAI2, FKBP4, TRIM28, AEBP1, CSNK2A2, CXXC1, FANCA, PPP6R1, ZC3H3, RNF2, GPI, KMT2B, PRPF6, TYK2, SIRT7, ZNF16, DDX41, MKI67, TUBGCP2, PYGB, HECTD3,
TUBB3, GNAO1, CACNB3, PRCC, PRPF8, AATF, KMT2A, GFUS, EIF3K, ADIPOR2, SNRPA, CLSTN1, RAPGEFL1, TSC1, TRANK1, MYH7B, HUWE1, USP11, BAG6, CEP131, NKRF, CCT3, GRIK5, ATP2B3, VRK3,
CLK3, ATP13A2, RHOG, SIDT1, HSPB1, COPG1, CD74, ANKZF1, POR, HYOU1, CS, TMEM214, HSPH1, VCP, ILRUN, CPSF1, TBC1D13, SH3GL1, CD27, SUPT6H, NPLOC4, TSPYL2, SV2A, CDK2AP2, HDLBP,
UBE2Q1, MTMR14, NT5DC2, SRRT, FOCAD, UBE4B, MGAT1, RPS28, CSK, PCNT, SEL1L3, REEP2, AQP1, ACVR1B, MYBPC3, PRKCSH, PPP1R7, XKR8, CACNB1, NADSYN1, GTF2F1, CDC25A, TTC3, RAB6B, GRK6,
AMBRA1, EEF1A2, PCSK7, GID8, SCUBE3, PRRC2B, AP1G2, NFE2L1, DDX49, RNF31, CRYM, CEBPA, SLC35C1, YJU2, GSTM1, CDK5RAP2, ELANE, DHRS3, WDR62, ESPL1, ILF3, DDX24, PARP6, PPIP5K1, FAM193B,
NIPAL2, AHSA1, MIER2, NSUN5, CRY2, COPE, MX1, RUVBL2, ARID5A, SART1, TUBB4B, ZNF444, IRAG2, DYNC1H1, APMAP, SOD1, ARID3B, FAM53B, TESK1, HARS1, MAN2B1, CD79A, AUP1, MAPKAPK3, ISYNA1,
PIP4K2B, NHERF1, BCL11A, TBC1D2B, WDR55, PTPN1, HDAC6, C1orf35, ATP2B2, EEF2, NOC2L, RAB15, TCP1, PYY, FBXO42, SLC25A28, UBA1, ELMO1, PASK, SPTAN1, TBCD, AP2S1, TOMM40, COQ8A, VAPB,
SND1, PPME1, CARS1, GSTM2, RBM42, CRELD1, CLASP1, AAAS, MAST3, RPL14, DSCAM, ARHGEF1, SYBU, DDX56, NCAPD2, POLRMT, AFTPH, RELA, EIF3G, PKD1P1, TBX19, HSF1, PER1, GLG1, PEX2,
TUBB4A, CD37, DEPP1, ETFB, ATF7IP, CDT1, DAXX, FBXO41, MED12, HCFC1, ADAR, FSD1, DTX4, RUSC1, CCT8, SIRT6, NUCB1, P4HB, TYRO3, CNN2, ZNF446, NUDC, PPP2R1A, FBRS, BICRA,
KCNK10, ZBTB48, ETHE1, DUS1L, COASY, TECR, RBM14, RANGAP1

Gene set: BRD-K51707293
